Organism: Homo sapiens
Source: Enrichr library LINCS L1000 Chem Pert
Set type: genes differentially expressed after treatment with a drug or compound
Resource: https://clue.io/

Up-regulated or higher (52):
- MPP3 (MAGUK p55 scaffold protein 3)
- RAB27A (RAB27A, member RAS oncogene family)
- NOX1 (NADPH oxidase 1)
- DPT (dermatopontin)
- MIIP (migration and invasion inhibitory protein)
- ASS1 (argininosuccinate synthase 1)
- IMPG1 (interphotoreceptor matrix proteoglycan 1)
- EDNRB (endothelin receptor type B)
- ANK2 (ankyrin 2)
- CFAP68 (cilia and flagella associated protein 68)
- CDV3 (CDV3 homolog)
- IGFALS (insulin like growth factor binding protein acid labile subunit)
- CPSF7 (cleavage and polyadenylation specific factor 7)
- MLLT11 (MLLT11 transcription factor 7 cofactor)
- IER3IP1 (immediate early response 3 interacting protein 1)
- CYBB (cytochrome b-245 beta chain)
- CAPN10 (calpain 10)
- TBC1D1 (TBC1 domain family member 1)
- CRY2 (cryptochrome circadian regulator 2)
- ABCF2 (ATP binding cassette subfamily F member 2)
- TP53AIP1 (tumor protein p53 regulated apoptosis inducing protein 1)
- HBB (hemoglobin subunit beta)
- KLHL27 (kelch like family member 27)
- IPPK (inositol-pentakisphosphate 2-kinase)
- ZNF821 (zinc finger protein 821)
- ID4 (inhibitor of DNA binding 4)
- ADCK2 (aarF domain containing kinase 2)
- NTRK2 (neurotrophic receptor tyrosine kinase 2)
- NPM1 (nucleophosmin 1)
- ASCC1 (activating signal cointegrator 1 complex subunit 1)
- CD3E (CD3 epsilon subunit of T-cell receptor complex)
- AURKA (aurora kinase A)
- BRD4 (bromodomain containing 4)
- ZNF83 (zinc finger protein 83)
- IDH3G (isocitrate dehydrogenase (NAD(+)) 3 non-catalytic subunit gamma)
- NPAS2 (neuronal PAS domain protein 2)
- NR4A3 (nuclear receptor subfamily 4 group A member 3)
- PWP1 (PWP1 homolog, endonuclein)
- ATP6V0A1 (ATPase H+ transporting V0 subunit a1)
- PLA2G2E (phospholipase A2 group IIE)
- CUL4B (cullin 4B)
- COPZ1 (coat protein complex I subunit zeta 1)
- RGS9 (regulator of G protein signaling 9)
- AHCYL2 (adenosylhomocysteinase like 2)
- PRPF18 (pre-mRNA processing factor 18)
- COPE (coat protein complex I subunit epsilon)
- ATXN2L (ataxin 2 like)
- IGF2R (insulin like growth factor 2 receptor)
- GNG5 (G protein subunit gamma 5)
- ITGB4 (integrin subunit beta 4)
- ARL4C (ARF like GTPase 4C)
- PHC1 (polyhomeotic homolog 1)

Down-regulated or lower (138):
- ADAMTSL3 (ADAMTS like 3)
- CARMIL1 (capping protein regulator and myosin 1 linker 1)
- KIF5C (kinesin family member 5C)
- ABCF1 (ATP binding cassette subfamily F member 1)
- APBA1 (amyloid beta precursor protein binding family A member 1)
- CSNK2A1 (casein kinase 2 alpha 1)
- IQGAP1 (IQ motif containing GTPase activating protein 1)
- CTSE (cathepsin E)
- ARG2 (arginase 2)
- GK (glycerol kinase)
- EPO (erythropoietin)
- HNRNPDL (heterogeneous nuclear ribonucleoprotein D like)
- CHI3L1 (chitinase 3 like 1)
- CNIH1 (cornichon family member 1)
- RALA (RAS like proto-oncogene A)
- NNT (nicotinamide nucleotide transhydrogenase)
- SLC25A14 (solute carrier family 25 member 14)
- ATP9A (ATPase phospholipid transporting 9A)
- HTATSF1 (HIV-1 Tat specific factor 1)
- FAM149B1 (family with sequence similarity 149 member B1)
- BABAM2 (BRISC and BRCA1 A complex member 2)
- ADAM11 (ADAM metallopeptidase domain 11)
- ATG9A (autophagy related 9A)
- ERAP1 (endoplasmic reticulum aminopeptidase 1)
- FOXC2 (forkhead box C2)
- ZNF586 (zinc finger protein 586)
- JMJD6 (jumonji domain containing 6, arginine demethylase and lysine hydroxylase)
- MNAT1 (MNAT1 component of CDK activating kinase)
- OXA1L (OXA1L mitochondrial inner membrane insertase)
- BAD (BCL2 associated agonist of cell death)
- HARS1 (histidyl-tRNA synthetase 1)
- FOXJ2 (forkhead box J2)
- HROB (homologous recombination factor with OB-fold)
- ARSL (arylsulfatase L)
- CCHCR1 (coiled-coil alpha-helical rod protein 1)
- HESX1 (HESX homeobox 1)
- CTRL (chymotrypsin like)
- ACO2 (aconitase 2)
- IGHM (immunoglobulin heavy constant mu)
- SMNDC1 (survival motor neuron domain containing 1)
- TMEM97 (transmembrane protein 97)
- DAP (death associated protein)
- STAT5B (signal transducer and activator of transcription 5B)
- CD3G (CD3 gamma subunit of T-cell receptor complex)
- A1CF (APOBEC1 complementation factor)
- COPS7A (COP9 signalosome subunit 7A)
- APEH (acylaminoacyl-peptide hydrolase)
- ASMT (acetylserotonin O-methyltransferase)
- CDH1 (cadherin 1)
- ARL4D (ARF like GTPase 4D)
- ERVMER34-1 (endogenous retrovirus group MER34 member 1, envelope)
- HSPH1 (heat shock protein family H (Hsp110) member 1)
- TMCO1 (transmembrane and coiled-coil domains 1)
- FKBP4 (FKBP prolyl isomerase 4)
- AKAP13 (A-kinase anchoring protein 13)
- GFER (growth factor, augmenter of liver regeneration)
- ICAM3 (intercellular adhesion molecule 3)
- IPO13 (importin 13)
- BMS1 (BMS1 ribosome biogenesis factor)
- DICER1 (dicer 1, ribonuclease III)
- SGCB (sarcoglycan beta)
- LPGAT1 (lysophosphatidylglycerol acyltransferase 1)
- KIF14 (kinesin family member 14)
- PPIL2 (peptidylprolyl isomerase like 2)
- ELAC2 (elaC ribonuclease Z 2)
- CCNT2 (cyclin T2)
- EGFR (epidermal growth factor receptor)
- CALM1 (calmodulin 1)
- ZNF451 (zinc finger protein 451)
- BLOC1S1 (biogenesis of lysosomal organelles complex 1 subunit 1)
- CASP3 (caspase 3)
- NUP93 (nucleoporin 93)
- CYP27B1 (cytochrome P450 family 27 subfamily B member 1)
- ABLIM1 (actin binding LIM protein 1)
- HOXD11 (homeobox D11)
- GUCA1A (guanylate cyclase activator 1A)
- CCND3 (cyclin D3)
- NXT1 (nuclear transport factor 2 like export factor 1)
- CYP7B1 (cytochrome P450 family 7 subfamily B member 1)
- ELAC1 (elaC ribonuclease Z 1)
- OPLAH (5-oxoprolinase, ATP-hydrolysing)
- DCAF8 (DDB1 and CUL4 associated factor 8)
- ARSB (arylsulfatase B)
- NOP16 (NOP16 nucleolar protein)
- FLNB (filamin B)
- B3GNT1
- RAB3GAP1 (RAB3 GTPase activating protein catalytic subunit 1)
- CACNA1I (calcium voltage-gated channel subunit alpha1 I)
- FGFR2 (fibroblast growth factor receptor 2)
- ANGPTL2 (angiopoietin like 2)
- CDK6 (cyclin dependent kinase 6)
- CAPNS1 (calpain small subunit 1)
- ASIC2 (acid sensing ion channel subunit 2)
- LIPA (lipase A, lysosomal acid type)
- CREB3L1 (cAMP responsive element binding protein 3 like 1)
- ATP8B4 (ATPase phospholipid transporting 8B4 (putative))
- HLA-C (major histocompatibility complex, class I, C)
- CCN2 (cellular communication network factor 2)
- EED (embryonic ectoderm development)
- SOX11 (SRY-box transcription factor 11)
- DNAI2 (dynein axonemal intermediate chain 2)
- ATXN7L1 (ataxin 7 like 1)
- ATP2C1 (ATPase secretory pathway Ca2+ transporting 1)
- NUSAP1 (nucleolar and spindle associated protein 1)
- CD4 (CD4 molecule)
- SPAG7 (sperm associated antigen 7)
- EDNRB (endothelin receptor type B)
- ALDOC (aldolase, fructose-bisphosphate C)
- KLHL21 (kelch like family member 21)
- ARID5B (AT-rich interaction domain 5B)
- ARSD (arylsulfatase D)
- DAXX (death domain associated protein)
- GADD45A (growth arrest and DNA damage inducible alpha)
- TASOR2 (transcription activation suppressor family member 2)
- PHGDH (phosphoglycerate dehydrogenase)
- USP14 (ubiquitin specific peptidase 14)
- ZNF287 (zinc finger protein 287)
- CYLD (CYLD lysine 63 deubiquitinase)
- C11orf71 (chromosome 11 open reading frame 71)
- PLAAT1 (phospholipase A and acyltransferase 1)
- ARPC2 (actin related protein 2/3 complex subunit 2)
- CD6 (CD6 molecule)
- BNIP3L (BCL2 interacting protein 3 like)
- GLI2 (GLI family zinc finger 2)
- HAND2 (heart and neural crest derivatives expressed 2)
- GNPDA1 (glucosamine-6-phosphate deaminase 1)
- AMDHD2 (amidohydrolase domain containing 2)
- AUH (AU RNA binding methylglutaconyl-CoA hydratase)
- ATP5MJ (ATP synthase membrane subunit j)
- SORBS3 (sorbin and SH3 domain containing 3)
- DNAJA3 (DnaJ heat shock protein family (Hsp40) member A3)
- AGK (acylglycerol kinase)
- AQP1 (aquaporin 1 (Colton blood group))
- CYP4A11 (cytochrome P450 family 4 subfamily A member 11)
- FGF6 (fibroblast growth factor 6)
- ARHGAP25 (Rho GTPase activating protein 25)
- ADH5 (alcohol dehydrogenase 5 (class III), chi polypeptide)
- MELK (maternal embryonic leucine zipper kinase)

Set: CPC016 MCF7 6H-ro 31-8220 mesylate-10.0
